Genes Changed In Dorsal Root Ganglia Of Dox Treated FRDAkd Mice At 12 Wk GSE98790
Mus musculus, Enrichr library HDSigDB Mouse 2021

Study: GSE98790
Set type: gene signatures collected for Huntington's disease research
Resource: https://www.hdinhd.org/

Genes (12):
- Emid1 (EMI domain containing 1)
- Epas1 (endothelial PAS domain protein 1)
- LTO1 (ABCE maturation factor)
- Luc7l2 (LUC7-like 2 (S. cerevisiae))
- Mfsd2b (MFSD2 lysolipid transporter B, sphingolipid)
- Pfkl (phosphofructokinase, liver, B-type)
- Rab31 (RAB31, member RAS oncogene family)
- Rusc2 (RUN and SH3 domain containing 2)
- Ss18l1 (SS18, nBAF chromatin remodeling complex subunit like 1)
- Tbxas1 (thromboxane A synthase 1, platelet)
- Tollip (toll interacting protein)
- Tpm3 (tropomyosin 3, gamma)
